# CPC009 A549 6H-BRD-K91937579-10.0

Organism: Homo sapiens
Source: Enrichr library LINCS L1000 Chem Pert
Set type: genes differentially expressed after treatment with a drug or compound
Resource: https://clue.io/

Up-regulated or higher (33):
- CBLL1 (Cbl proto-oncogene like 1)
- KNG1 (kininogen 1)
- BLMH (bleomycin hydrolase)
- C5 (complement C5)
- PPIA (peptidylprolyl isomerase A)
- BAHD1 (bromo adjacent homology domain containing 1)
- DYNC2LI1 (dynein cytoplasmic 2 light intermediate chain 1)
- NPRL3 (NPR3 like, GATOR1 complex subunit)
- ASB4 (ankyrin repeat and SOCS box containing 4)
- TRIM13 (tripartite motif containing 13)
- CAPRIN1 (cell cycle associated protein 1)
- C2CD5 (C2 calcium dependent domain containing 5)
- DRD2 (dopamine receptor D2)
- CDC14A (cell division cycle 14A)
- CDV3 (CDV3 homolog)
- MNAT1 (MNAT1 component of CDK activating kinase)
- ADH5 (alcohol dehydrogenase 5 (class III), chi polypeptide)
- LMO4 (LIM domain only 4)
- JUN (Jun proto-oncogene, AP-1 transcription factor subunit)
- IL13RA1 (interleukin 13 receptor subunit alpha 1)
- SOS2 (SOS Ras/Rho guanine nucleotide exchange factor 2)
- DEPDC1 (DEP domain containing 1)
- PKIG (cAMP-dependent protein kinase inhibitor gamma)
- ABCB6 (ATP binding cassette subfamily B member 6 (LAN blood group))
- CDH3 (cadherin 3)
- ATF4 (activating transcription factor 4)
- CASKIN2 (CASK interacting protein 2)
- ASRGL1 (asparaginase and isoaspartyl peptidase 1)
- ADGRB1 (adhesion G protein-coupled receptor B1)
- IRS4 (insulin receptor substrate 4)
- SNCA (synuclein alpha)
- COL4A3 (collagen type IV alpha 3 chain)
- IDE (insulin degrading enzyme)

Down-regulated or lower (19):
AKAP13 ANK2 ATP2B3 BEX4 CCL17 CDK10 CLCNKB ECEL1 EED ETF1 GRIN1 INHBE KCND3 MTCL1 NRG1 NRP1 ZNF862 ZXDB ZXDC
